# Dapagliflozin_A-172

Organism: Homo sapiens
Source: Harmonizome dataset Tahoe Therapeutics Tahoe 100M Perturbation Atlas
Set type: drug perturbation
Association: gene-drug perturbation associations by differential expression of gene following drug perturbation
Measurement: gene expression by RNA-seq

Dapagliflozin perturbation in A-172 cell line (Tahoe Therapeutics)

Increased expression (100):
- AKAP12 (A-kinase anchoring protein 12)
- ABCA1 (ATP binding cassette subfamily A member 1)
- FBN1 (fibrillin 1)
- SPTBN1 (spectrin beta, non-erythrocytic 1)
- KCNMA1 (potassium calcium-activated channel subfamily M alpha 1)
- SOD2 (superoxide dismutase 2)
- SERPINE1 (serpin family E member 1)
- TRIO (trio Rho guanine nucleotide exchange factor)
- FNDC3B (fibronectin type III domain containing 3B)
- DLG1 (discs large MAGUK scaffold protein 1)
- AKT3 (AKT serine/threonine kinase 3)
- FTH1 (ferritin heavy chain 1)
- SEPTIN9 (septin 9)
- LOX (lysyl oxidase)
- COPA (coat protein complex I subunit alpha)
- MYH9 (myosin heavy chain 9)
- ATP13A3 (ATPase 13A3)
- CD109 (CD109 molecule)
- DST (dystonin)
- EEF2 (eukaryotic translation elongation factor 2)
- SPARC (secreted protein acidic and cysteine rich)
- BNIP3L (BCL2 interacting protein 3 like)
- APP (amyloid beta precursor protein)
- LOXL2 (lysyl oxidase like 2)
- P4HA1 (prolyl 4-hydroxylase subunit alpha 1)
- ZEB1 (zinc finger E-box binding homeobox 1)
- UBC (ubiquitin C)
- MBNL2 (muscleblind like splicing regulator 2)
- ARL15 (ARF like GTPase 15)
- FLNA (filamin A)
- PLEC (plectin)
- HIP1 (huntingtin interacting protein 1)
- BHLHE40 (basic helix-loop-helix family member e40)
- NR3C1 (nuclear receptor subfamily 3 group C member 1)
- AUTS2 (activator of transcription and developmental regulator AUTS2)
- TNIP1 (TNFAIP3 interacting protein 1)
- GPC6 (glypican 6)
- COL8A1 (collagen type VIII alpha 1 chain)
- FLNB (filamin B)
- IQGAP1 (IQ motif containing GTPase activating protein 1)
- HELZ (helicase with zinc finger)
- HIVEP2 (HIVEP zinc finger 2)
- PHC3 (polyhomeotic homolog 3)
- CYLD (CYLD lysine 63 deubiquitinase)
- ELL2 (elongation factor for RNA polymerase II 2)
- SUCO (SUN domain containing ossification factor)
- UAP1 (UDP-N-acetylglucosamine pyrophosphorylase 1)
- P4HB (prolyl 4-hydroxylase subunit beta)
- PALM2AKAP2 (PALM2 and AKAP2 fusion)
- C1D (C1D nuclear receptor corepressor)
- GOLGA4 (golgin A4)
- FXR1 (FMR1 autosomal homolog 1)
- MMP12 (matrix metallopeptidase 12)
- SPTAN1 (spectrin alpha, non-erythrocytic 1)
- HUWE1 (HECT, UBA and WWE domain containing E3 ubiquitin protein ligase 1)
- SBF2 (SET binding factor 2)
- OGA (O-GlcNAcase)
- ADAM17 (ADAM metallopeptidase domain 17)
- ITGB1 (integrin subunit beta 1)
- PICALM (phosphatidylinositol binding clathrin assembly protein)
- HSP90AB1 (heat shock protein 90 alpha family class B member 1)
- DENND5A (DENN domain containing 5A)
- NDRG1 (N-myc downstream regulated 1)
- DPYSL3 (dihydropyrimidinase like 3)
- NOTCH2 (notch receptor 2)
- LCOR (ligand dependent nuclear receptor corepressor)
- SMG1 (SMG1 nonsense mediated mRNA decay associated PI3K related kinase)
- SFTPA2 (surfactant protein A2)
- ZEB2 (zinc finger E-box binding homeobox 2)
- SOX9 (SRY-box transcription factor 9)
- TANC2 (tetratricopeptide repeat, ankyrin repeat and coiled-coil containing 2)
- AFF3 (ALF transcription elongation factor 3)
- ERBIN (erbb2 interacting protein)
- SETD5 (SET domain containing 5)
- ERO1A (endoplasmic reticulum oxidoreductase 1 alpha)
- MAP4 (microtubule associated protein 4)
- USP12 (ubiquitin specific peptidase 12)
- NAV2 (neuron navigator 2)
- MTR (5-methyltetrahydrofolate-homocysteine methyltransferase)
- RNMT (RNA guanine-7 methyltransferase)
- INSIG2 (insulin induced gene 2)
- ADAM9 (ADAM metallopeptidase domain 9)
- ARHGEF2 (Rho/Rac guanine nucleotide exchange factor 2)
- FMNL2 (formin like 2)
- SLC5A3 (solute carrier family 5 member 3)
- SSBP2 (single stranded DNA binding protein 2)
- PCGF5 (polycomb group ring finger 5)
- FNIP1 (folliculin interacting protein 1)
- MSN (moesin)
- IGFBP3 (insulin like growth factor binding protein 3)
- NCKAP1 (NCK associated protein 1)
- TNFRSF10B (TNF receptor superfamily member 10b)
- ATP11B (ATPase phospholipid transporting 11B (putative))
- NGLY1 (N-glycanase 1)
- CTBP2 (C-terminal binding protein 2)
- ZMIZ1 (zinc finger MIZ-type containing 1)
- MB21D2 (Mab-21 domain containing 2)
- FBXL7 (F-box and leucine rich repeat protein 7)
- TSC22D2 (TSC22 domain family member 2)
- ARL5B (ARF like GTPase 5B)

Decreased expression (100):
TMSB10, VIM, MT2A, GAPDH, S100A10, HLA-B, FN1, PTMA, CSTB, S100A6, LMNA, KCNQ5, B2M, SAMD9, TPT1, ADAMTS6, PODXL, ABI3BP, IFITM3, MT1X, SLC38A1, CACNA2D3, PRSS23, IFITM1, CAVIN1,
MARCKS, SUCNR1, IFI6, CD44, RSAD2, RPL23, CALM1, S100A4, PLAT, RPL35A, MX2, RPLP2, HSPA5, RPS19, ISG15, HSP90B1, DIRAS3, RPLP1, S100A11, LGALS1, ZC3HAV1, RPL36, CDH13, RRBP1, HSP90AA1,
IFIT3, IFI16, RPS8, SEC61G, RPL26, TMSB4X, TAGLN2, RPS6, IFIH1, LRRFIP1, EIF1, DCLK2, RPL28, RPL12, ASPH, LRRC17, ITGA3, CKAP4, PSMA7, RPS21, RNF213, HLA-C, PLXNA2, MYADM, RPS15,
MYL12B, RPL35, ID1, RPS24, RPL32, HSPB1, S100A9, TUBB4B, MYL12A, RPS3, PFN1, RPL37A, ZMYND8, ACTG1, SEPTIN7, RPL34, TPM4, RIGI, SP100, SH3KBP1, VDAC1, OASL, FTL, RPS11, RPL38
